Organism: Homo sapiens
Source: Enrichr library RummaGEO DrugPerturbations 2025
Set type: genes differentially expressed after treatment with a drug or compound
Resource: https://rummageo.com/

Up-regulated or higher (486):
TAF1C SLC20A1 FSCN1 CA8 B4GALNT1 TNFRSF18 VPS4A ZFAND3 DNM1 FAM184A GPR146 MINDY1 HS3ST3B1 WARS1 DDX11 MARVELD1 ABCA5 GABARAPL1 EHBP1L1 MELK ESYT1 MAPK8IP3 CCDC88B GCSAM SVIP
QPRT BTG2 BIRC2 BMP6 SNAP29 TSPOAP1 VIM THYN1 TOB1 RBM23 TTC5 EZR RTN3 SLC35F2 SHISA3 KLC4 SLC43A2 GLRB TRAFD1 ANTXR1 CCDC69 ZNF512B SPAG5 RGMB GTSE1
PARVG ARHGAP25 FCSK TERF2 LDLRAP1 CCND3 PLEKHG3 TNFRSF6B NUDT12 WDR35 ZCCHC8 ADGRG6 BMF SEPTIN9 TERF2IP RAB6A DTX1 CA2 TNFRSF10A SQSTM1 OVOL2 GHITM NADSYN1 GHRL CDKN2C
GGCX ARRDC4 ZNF426 BCL11B VPS39 PDE4A MFAP4 ZNF274 HMGCS2 SDHD MARS1 NKD2 LRIG3 GATA2 ITM2C MALT1 FLT4 DERPC HMGN5 VPS18 MAGEB2 PRRG1 ZNF83 NLRP4 EFNB2
TMC6 ANKRD18A SLC16A14 LIF ST14 SLAIN1 KIAA0040 NFKBIA CD53 ATF3 CD59 ASNS BIN2 RAVER2 ISL2 SYVN1 NAXD SDCBP WASF3 DOLPP1 ZNF721 SP140 ZNF513 TBC1D3G GOLGA2
SPRY4 IFI27 PTH2R PCDHGC5 SREBF2 ZNF30 FADS2 TBC1D22A PTGFRN ARHGEF9 JOSD1 SLC38A5 IKZF2 CANT1 MTARC2 ARHGAP10 CLN5 MOV10 PRKD3 CMTR1 DPF2 TTC31 SLC41A3 CCND2 STT3A
RBM4B C4orf33 RIN3 SGPP1 FAM111A SYT12 BCR PABPC1L ARMCX6 GTPBP2 NDC80 APOH CYTH4 ABHD3 PCNX3 PSAT1 TRIOBP CARMIL3 VOPP1 HERPUD1 HSH2D TRIP6 NFE2L1 PCDHGA11 TNK2
SBF1 SLC12A7 ZNF418 CDCA5 TRAF1 CDHR1 MTSS2 RSRP1 LMBR1 ADGRG3 NDUFA10 ZNF586 AMFR GOLT1A TMBIM6 HBE1 CENATAC ITGB7 LMO4 INHBE AKNA WT1 PAX9 AGAP2 APOL2
PKN1 PRAME ADAM28 TWIST1 INPPL1 PCDHB9 WDR76 GLYR1 SKA1 CASP7 SIDT2 PLSCR1 RACGAP1 MAGEF1 IL23R SLC35G1 GRIPAP1 F11R TNFAIP2 CDPF1 CMTM3 PMAIP1 IST1 PCDHB10 KCNH2
MATCAP1 CDH24 FAM193B LASP1 HDAC4 SHCBP1 RBBP8 CXCL8 PCNX2 BCL3 ZNF197 VPS26B SLC2A3 CYB5B NUDT11 KCTD12 C22orf23 METAP2 DNASE1 CCDC82 CYTH1 ALOX5AP TREM1 EME1 CENPN
OBSL1 OLIG1 METTL3 ATG4B DDIT4 PATZ1 ZKSCAN2 TSC22D3 OSBPL7 ATF5 SMAD7 BEND6 CCDC90B TGIF1 ANK1 CORO1C MARK2 RXRA ELAPOR2 FGFR1 NQO1 CD1E FAM171B GPAT3 ZNF585B
STK40 VPS51 UBL4A TXNIP NMT1 TNIP1 RASSF3 LRP10 VWDE SS18 EBI3 ZNF599 ADAMTS10 PLXND1 ABCC10 OSR2 IL4I1 RND3 C3 FOXP4 TNFRSF13C SLC46A3 SLC9A1 OSBPL11 TSPYL1
OSTM1 HSD17B12 TUBGCP2 HMGCS1 UBE2E3 PCDHB16 ZNF704 CREB3L4 KMT5A TM7SF2 HMGN3 SEPTIN2 DHCR7 RNF145 MMP14 PEG3 TRIB3 PPP1R1C RTL5 SEC24C SEPTIN6 ATG16L2 NOTUM ANKRD18B DBN1
GBA2 ZNF256 SAMSN1 CALM1 PCDH8 TOX4 SLC29A2 ZNF485 CREB5 UBQLNL QPCT GSPT2 MUSK ZNF391 ZIM3 IRF1 MAFG C5orf63 ZNF329 B4GALT6 EXOSC6 SLITRK4 TNF DDX5 FEV
ITM2A STK10 ARHGEF40 DBF4B NINJ1 CPE DHCR24 TUSC1 STBD1 RNF19B RNF125 ACAD8 DUSP10 SESN2 ASMTL NBEA KLHDC7B LRRC57 PDLIM7 RGS16 TMEM184B HJURP SMIM14 ZNF304 ALOX5
MCAM FRMD8 EHD1 COPG1 KIF18B NDFIP2 EMP1 NIPA1 TRAPPC6B LDLRAD4 SACK1H JRKL DKK2 DHX38 C5AR1 GABRG1 GALNT12 RNF121 TBC1D3 EDIL3 PHACTR1 CCNI CD3E HCLS1 COG4
AKAP17A LTA CERK DCLRE1A RAC2 POGLUT2 LRRC66 ADGRG5 VAC14 HOXD13 SLC27A3 NLGN1 ABCA7 AARS1 STK39 ADAM8 PLXNB2 MMP28 FAM177A1 FMNL1 MOXD1 DYNLL2 PLCB2 SC5D ENPP4
SLC7A2 NLRP12 ZNRF1 CACNA2D4 TNFAIP3 CHI3L1 CHTF8 MON1B MTHFD2 EXO5 SPNS2 FOXA1 SEC31B SH3GLB2 ELF4 ZBTB10 ZNF319 KCTD2 CASQ1 STC2 CHEK1 NRN1 TMEM156 PCSK7 ANXA5
TUBA1A RNF168 TRIB1 BHLHE40 TES OXCT1 ZSWIM8 AP1G2 DUSP6 ZWINT DDX19B MIDN JUP SMARCD2 DCAF11 TREML2 COG8 DHRS7 MICAL1 ZNF331 POLDIP3 MPPE1 ALPK1 TBX20 ZNF585A
TLR6 ZNF266 ST3GAL2 ETV1 SRPRA CYB5A ATP12A CD82 FYRD1 MEST TFIP11

Down-regulated or lower (680):
AARS2, YME1L1, PDE8A, HBS1L, DHX15, PPT1, PPT2, CSF2RB, SMARCC1, CSNK2A2, COLGALT1, FCF1, RFLNB, FAH, CELSR3, CCNH, NPTXR, METAP1D, ADPGK, CTNNA1, SIRPB2, SOWAHC, PARP1, MIMS2, SLC29A4,
EIF1AX, ADGRL1, TGIF2, POU4F1, GAS7, COLQ, KIF2A, MAPKAPK3, STING1, SLC25A15, PITPNM2, RAB10, AGPAT3, LTV1, GOLGA8O, CCNJ, NXPE3, PTPRA, FOXN4, FXN, RBM19, PVR, PLEK, ZNF133, SAT2,
MGAT5, EIF3E, DHX30, RCC1, RIPOR1, RAD21, NAT10, RFTN1, DGAT2, MARCKS, SIGLEC6, NEDD4L, GLB1, ITGA4, NUCB2, PDIA4, H2AJ, RHOBTB1, DYNC1I2, ZFP36L2, ZNF337, E2F6, ABCF2, PYGL, ADSS2,
SLC25A32, RYK, B4GALT5, ZNF566, PFKFB3, AP3B1, CES1, COPS2, TMED10, FKBP4, DIS3L, ISG20L2, MXI1, PDZD8, RIOK2, IVD, HTRA1, RBM25, FAM216A, KANK2, AK2, TPCN1, MRAS, MTURN, TNN,
GLUL, LOC102724428, EIF2S3, MEIS1, ANKRD28, MYO18A, SGSM2, TRIM44, NOP58, PABPC1, UBA1, MAK16, MTHFD1, COMMD3-BMI1, GYS1, MT1G, HAT1, ANTXR2, ZNF589, RIMKLB, TMEM65, RFT1, NAA20, UBQLN4, CYB5D1,
PER3, APLP2, APBA2, HLF, TOP1MT, GNPDA1, CKAP4, SNX2, MTHFSD, ACSS1, STAC, NREP, ARTN, TASL, PALM2AKAP2, CCDC92, LAMP5, LTBP1, SCO1, IPO4, CLN6, ZDHHC3, FLNB, TFDP1, ESYT2,
RNASE3, GM2A, SLC9A2, PITPNC1, SOAT1, FOXRED2, WASHC5, IARS2, VTI1B, PDCD7, ASAH1, RRP12, KLHL18, VKORC1L1, DUSP7, GPR153, GTF3C2, RUSC2, PLD6, EXOSC10, VIT, GOLGA8N, ARIH2, UBE2L6, MMP2,
GRWD1, OLA1, CPQ, PLOD1, C8orf33, NECTIN2, ADGRA2, DCAF1, PABPC4, HACD1, KAT2A, SPG21, DUSP3, PXK, PRL, NUDT16, SERPINB2, IMPDH2, CPVL, P2RY8, HOXA11, PPP6R1, DENND1A, SRGN, PRRT4,
RNF144A, USP8, ULK4, MERTK, SLC8B1, NIPAL2, LDHA, SCAP, CDC42EP3, USP19, MSH6, RAB11FIP5, ZNF395, TMEM266, FOXO1, CPXM1, LCP2, CHCHD3, OXSR1, CSE1L, MON1A, NDRG3, WDR27, ANKRD44, CYTH3,
HRH2, MYCBP2, PDK3, TRIM14, WDR75, LGALS9, ACO1, ABHD6, RNF139, BNIP2, PDCD11, FAM107B, RNF123, TP53RK, TFB2M, GTF2H2C_2, CYTL1, ITSN1, PNO1, COA7, SYK, PTCD2, PSMD6, POLR1B, NAGA,
SEPSECS, ZHX3, ADA2, COL4A2, ACTR8, CNTNAP4, QRICH1, HDGF, POU2F2, CNKSR3, PPAN-P2RY11, TRPM4, C1orf162, HEXB, ZBTB2, ZNF629, LAMC1, PFKP, QARS1, TNFAIP8, TARBP1, IL32, SPTB, NADK2, ABCA3,
SLMAP, THBD, CGNL1, DCAF12, TMEM185B, EIF4G1, XK, ALG1L2, UBP1, EIF2S1, ADARB1, PXDN, PNPO, DENND3, NOP56, OSGEPL1, PLCG1, GNL3, ERGIC1, UAP1L1, KCNMB3, DCAF13, EMC2, FAM81A, PDCD6IP,
HOXA13, SIGLEC12, KCNAB2, NANP, TONSL, SLC41A1, MS4A3, CTDSPL, OTUD6B, CAB39L, ADAMTS9, CPNE7, ABCC4, ST3GAL1, PHYHIP, TPSB2, NRARP, AGRN, SLC25A13, CD38, STK39, SNRK, PODXL, EARS2, RTF1,
HACD3, SACM1L, BEND3, UCK2, VAMP3, MX2, ITGA6, SORD, ERLIN1, KCNN2, BMP1, NUDCD3, ALDH1B1, NUDCD1, NOL10, ITGA3, ITGA7, LPCAT1, LRRC3, MYD88, MEGF9, SHQ1, STAT5B, NCAPG2, SIPA1L2,
BAG3, SHLD2, SELENOW, ACTN1, PFAS, PTDSS1, GPR183, CPPED1, CTSH, SMAD6, ZNF747, PECAM1, TRIM46, EPS15L1, NLN, MYLIP, PGM1, MPZL1, CHERP, TAX1BP1, RRP1B, ITGA5, TSNARE1, MGLL, POFUT1,
ZNF275, ATP6V1C1, ANKRD46, MVB12B, GART, MSRB3, MTREX, RBM6, NCS1, NOP14, SMAD3, DNAJC5, RAD54B, MYC, FNBP4, CLEC5A, SNX18, UCHL5, SLC25A30, ATP8B3, TRIM65, ERCC8, MRC2, ST7L, RGS12,
EMC1, COX11, SNTB1, GALNT14, CYRIB, CRAT, C3orf80, MYBBP1A, PRR5, NDRG1, RALB, PDPK1, PTGS1, ADCY9, ABHD17C, WDR12, LONP1, NBPF3, TNFSF13B, EIF4E3, CREB3L2, NEK3, ST8SIA4, AEN, SSTR5,
TMED8, CYP4V2, TNS3, CLEC2A, FBXO25, FUT4, FUCA2, VGLL4, TMEM132E, CENPH, GAA, ADCY8, DARS2, PLA2G4A, CDC25A, C1orf198, C20orf96, RGS18, DNTTIP2, MYO1E, NDUFAF6, PTPN23, TASOR, QTRT2, QNG1,
RNASEH1, SATB1, STT3B, PITRM1, DARS1, TSLIG3A, RFX2, RCSD1, DENND2D, TM9SF4, ZNF7, HSP90AB1, VAV2, NXF3, TPX2, HIP1R, QSOX1, ATP8B2, MBLAC2, SERPINB1, ST6GALNAC3, TCOF1, GALNT10, GLYAT, SPTLC2,
DIMT1, SERBP1, NT5C2, PPP3R1, ZNF280D, FBXL16, UBE2G2, NSMF, SERINC5, PCBP4, JARID2, ARHGEF10, SEC14L3, RPL9, YWHAZ, GATAD2A, SLC2A9, PLBD2, CLUH, IFRD2, XPO6, FABP5, CHSY1, HOXA9, CHD3,
CD44, NUDT3, NLRP3, MCM6, TCTN3, PHACTR3, WASF1, TXNDC5, ECE1, KANSL3, SLC5A6, LYAR, PIWIL4, GIGYF1, C9orf72, TSPAN2, SNX1, GLT8D1, MYO7A, SERPINB6, PA2G4, CPSF1, TRAPPC9, LMO1, IL27RA,
NT5C3B, MFGE8, RBM15B, BZW2, HSPD1, ZNF438, PLIN2, PARP3, DHX32, YPEL2, RCBTB2, FOSB, ZNF536, EDC3, ZNF22, GALNT2, ALDH18A1, KDM1A, EIF5B, SLC25A23, LYZ, BABAM2, WDR43, ANKRD27, SERTAD2,
POGLUT1, JADE2, OPN3, ACVR2B, IDH3A, STEAP3, NOLC1, P3H4, ARHGAP17, SLC44A2, RRM1, SLC39A11, SLC39A14, WDR3, PTAFR, KBTBD11, UBE3C, NMNAT2, TENT5A, TMED3, TYRO3, SORCS2, C1orf21, PLAA, PRDX2,
NFIX, SMARCA4, ANPEP, SIRPA, CMSS1, DYRK3, PODXL2, ITGB1, HSPA9, CDR2L, PNPT1, RIOX2, WDR82, PDHB, GFI1, MYB, MCCC2, ANKS6, TLCD3A, PLOD3, UTP23, RSU1, PYDC1, METTL8, CRTAP,
GSAP, FERMT1, LRG1, DNAAF5, HOXC4, RAD18, ZC3H15, ZYG11A, DCTN1, MESD, SLC26A9, UXS1, HDAC11, RNF24, TTC27, NBPF8, VDAC1, GTPBP4, CACNB3, KIF1C, STARD8, DNAJB6, CAMKK2, ILF3, RHOU,
MCTS2, EIF2A, YWHAG, PMS1, TLR4, CTNNB1, MARS2, ZDHHC23, CLEC12B, SPIDR, TEX2, C2CD2, TMEM38A, GPCPD1, NOMO1, OAT, CCT6A, NSMAF, TRAM2, CITED2, KHSRP, MNDA, SELENON, GLMN, CEP43,
PDSS1, METTL16, WBP2NL, THRA, SLC45A4, TMEM163, ANKLE1, PIK3R5, ARHGAP1, DHX9, ARHGEF18, CDCA7L, VARS1, TRAP1, MPHOSPH10, WDR6, GBE1, H6PD, GPNMB, CISH, GEMIN4, TSR1, KPNA3, ENG, CD68,
ZFP92, MRPS27, FBXO41, ADRB2, CGB7

Gene set: GSE201309 5 V 8 MATRINE HUMAN
Study: GSE201309
